Set: POMC
Species: Homo sapiens
Database: Harmonizome dataset LINCS L1000 CMAP CRISPR Knockout Consensus Signatures
Description: proopiomelanocortin. This gene encodes a polypeptide hormone precursor that undergoes extensive, tissue-specific, post-translational processing via cleavage by subtilisin-like enzymes known as prohormone convertases. There are eight potential cleavage sites within the polypeptide precursor and, depending on tissue type and the available convertases, processing may yield as many as ten biologically active peptides involved in diverse cellular functions. The encoded protein is synthesized mainly in corticotroph cells of the anterior pituitary where four cleavage sites are used; adrenocorticotrophin, essential for normal steroidogenesis and the maintenance of normal adrenal weight, and lipotropin beta are the major end products. In other tissues, including the hypothalamus, placenta, and epithelium, all cleavage sites may be used, giving rise to peptides with roles in pain and energy homeostasis, melanocyte stimulation, and immune modulation. These include several distinct melanotropins, lipotropins, and endorphins that are contained within the adrenocorticotrophin and beta-lipotropin peptides. The antimicrobial melanotropin alpha peptide exhibits antibacterial and antifungal activity. Mutations in this gene have been associated with early onset obesity, adrenal insufficiency, and red hair pigmentation. Alternatively spliced transcript variants encoding the same protein have been described. [provided by RefSeq, Nov 2014] (NCBI Entrez Gene Database, 5443)
Link: https://ncbi.nlm.nih.gov/gene/5443
Set type: gene perturbation
Association: gene-gene associations by differential expression of gene A following perturbation of gene B
Measurement: gene expression by L1000 assay

Increased expression (249):
CHP1, SCG5, TLCD3A, PRKAR2B, TMSB15A, DEGS1, PPP1R13B, COMP, PCP4, WT1, ANKRD11, ENC1, ABCC4, ACSL5, PLA2G2A, HMG20B, MICAL2, NAA15, SPINK1, CDC20, FABP1, MCUB, EIF5A, NBL1, KRAS,
TSPYL5, PENK, BCHE, PDE10A, SLC4A4, PEG3, APOA1, LAMP5, NRGN, TXNDC9, SFRP4, COL1A2, TBL1X, PLAAT3, BRD4, BEX3, PDPK1, MGP, PTP4A2, LPIN2, DHRS2, CLDN3, EML3, RESF1, ARPP19,
PRUNE2, SLBP, GOLIM4, HELLS, INSIG1, ACSM3, RAPSN, MAGEA3, TUBG1, ITPR3, E2F2, AKR7A2, ISLR, PLCB3, GSPT2, SI, TRAPPC4, WTAP, USP7, TMEM158, SAC3D1, SRD5A1, ARHGAP6, DACH1, PTGIS,
CLCA1, CD320, MT1M, ICMT, IQGAP2, PRKCA, TACC3, TYMS, MDK, SLC26A3, SIDT2, GPR88, ELOVL5, PTCH1, PIN1, DEFA6, RAP2A, POLR3K, COLEC12, KCTD5, CCND2, SLC37A4, SH3BGRL3, KCNN2, TARP,
DEFA5, AMD1, EIF5B, GREB1, GALNT10, DPYSL3, MARCKSL1, SLC7A8, TBC1D16, NSG1, HOXD1, ATP8A1, NDP, DIRAS3, MYO5C, LOC283683, NECTIN3, CD164, HGSNAT, BRD2, CBX5, UBE2S, KANK2, COL3A1, ADAMTS3,
H2AX, PLBD1, ABAT, TSPAN5, CBS, SCNN1A, PYCR1, PAEP, OLFM4, RNASE1, UNC13B, CACNA2D2, ITGB5, NPY, OIP5, E2F3, SMPD1, CIT, NDN, LBR, PRDX2, KIF5B, MAF, TSPYL1, SFTPC,
NDNF, HEPH, PPP1R14B, XPNPEP1, FBXO11, ATP5ME, CCDC47, USP1, SV2C, GSTT2, HMGB3, HERC2, SLC3A1, SPINK4, NSD2, GOLM1, HNRNPR, CDC7, PGLS, NAT1, ELAPOR1, TCIM, UGT2B17, GALNT1, LSM5,
MMP2, PIMREG, LEF1, CDKN1B, KRT20, CAMKK2, TMEM106C, GEMIN4, SEC24D, LRIG1, PRKCZ, SPG21, MAEA, MSLN, RUFY3, ECI2, INPP5A, MELK, APOB, DSC1, ABHD2, HMGN4, PRKD1, LONP2, MFHAS1,
FASTKD3, LTBP1, DPP4, XYLT1, YPEL1, GTSE1, GUSB, SUV39H1, MBL2, LRRC15, HADHA, KIF20A, PRKDC, TYRP1, REV1, NOTCH2, NME3, CDK17, BGN, CTNNAL1, THYN1, PSMD2, SKP2, SNTB2, RPA3,
PRKCB, HS2ST1, ANO3, CSK, DNAJA3, KIF1A, DNMBP, MFAP2, MINK1, PDGFRA, CTDSPL, SUCO, NEO1, GABRA2, MATN2, STK25, SERF2, SMTN, MCTP2, THAP11, PLA2G12A, TFF3, NARF, FBP1

Decreased expression (250):
S100A8, CSTA, KRT5, S100A9, KRT6A, S100A7, DEFB1, KRT14, KYNU, ADM, TACSTD2, S100A2, KRT17, S100P, CXCL8, RB1, SPRR3, AKR1C3, PERP, KRT13, KRT6B, KRT23, CXCL1, COG7, IFI27,
BAMBI, KRT81, SERPINB5, RCAN1, SPRR1B, MYO1B, CAV2, DKK1, SERPINB2, SRC, SERPINB3, LTF, TRIM29, CEACAM6, KRT7, H2AC6, STC1, MAL, RCBTB2, JAG1, BBOX1, RHCG, IL1RN, AKR1C2, PI3,
GPRC5A, GLUL, TNFSF10, CAMK2N1, CLCA2, RGCC, H2BC5, EHBP1, DEPP1, ENPP2, LPAR6, GALNT14, ELL2, PLAU, SERPINB1, PTHLH, DHRS9, SLC6A14, KRT15, ARNT2, COL15A1, VSNL1, CLDN10, CXCL5, POPDC3,
AKR1C1, INHBB, DSG3, CRYAB, SLPI, PLVAP, EIF5, PITX1, SCEL, RND3, PPP1R15A, FABP7, CSRP2, SPRR1A, C3, TCN1, HEY1, TRIM16, FXYD3, SDC1, AREG, IRF6, ATF3, AKR1B10, IKZF1,
CLCA4, AQP1, GABRP, SERPINA3, CCN2, EGR1, CAV1, TSPAN7, TIMP3, PMAIP1, AQP3, IVNS1ABP, TP63, SPATS2L, ANXA1, CXCL10, ANXA2P2, CTSC, IKBKE, SPRR2B, ZFP36, ZNF185, TPM2, KLK10, WNT5A,
DUSP5, HSPA6, H1-2, MYOF, PALLD, ADAM28, HSPA1A, ACTA2, BACH1, SLC31A2, HSPB1, NMD3, ALDH3A1, CXCL2, ABHD4, MPO, CDKN1A, EEF1A2, PSCA, LGALS3BP, SERPINB4, ATP6V1D, MET, BHMT, HLA-DRA,
IPO13, FMO2, ADAMTS5, DAXX, EFHD1, HSP90B2P, IL1A, GRB7, GJA1, CFD, TSPAN1, STATH, CCL20, DUSP10, CD59, SLC25A46, ACTG2, P2RX5, MMP10, ANXA2, HCK, HSPB8, CYP26B1, OPHN1, KRT16,
NEBL, FHL1, GPR87, SAT1, CHST15, TGFA, S100A14, SCGB2A1, MPHOSPH8, KCNJ15, KLF6, FGFBP1, ITGB4, LAMB3, CEBPB, PPL, UBASH3A, ZBED2, MMP12, CDK14, PRTN3, CEMIP, AKAP9, HSPH1, MEIS1,
CD74, CHGB, NIBAN1, STC2, HLA-DRB1, ADA, DDX21, PPP1R3C, ALDH3B1, IL1B, TARBP1, PHLDA1, ANXA3, SORBS2, CES1, PHF11, LY6D, EMP1, HSP90AB1, SERPINA5, ISG20, CMAHP, ELANE, XPO7, CANX,
SCGB2A2, RAB11FIP1, YPEL5, LMCD1, CALML3, PRNP, CXCL12, SIRPA, GADD45A, CNTN1, ZIC1, STOM, DNAJC6, AHSA1, AZU1, PADI2, RAMP3, MED6, ALCAM, SLAMF7, MXI1, CHAC1, GATM, SLC1A5, CRNN
